# CPC012 ASC 24H-BRD-K19624190-10.0

Organism: Homo sapiens
Source: Enrichr library LINCS L1000 Chem Pert
Set type: genes differentially expressed after treatment with a drug or compound
Resource: https://clue.io/

Up-regulated or higher (46):
FERRY3 APOC1 PRKAG2 PRKCI PLA2G15 CCNE2 ZNF83 TUBB6 GAR1 CBFA2T2 HAVCR1 CPA4 CCDC22 DNAJB2 CLU ASRGL1 PDE4DIP HTATSF1 ASGR1 GRIK1 SMC1A CCL25 GYS1 BATF ANP32A
CHMP6 ARID5A MELK RBM15B DTNA DHRS2 DTL ALOX5AP TRAP1 AMZ2 NRF1 A2M DSG2 CDH3 PTK2B ZNF821 JPT2 HSD17B11 STK38 SLC27A3 APLNR

Down-regulated or lower (47):
AAGAB ABLIM1 ADAMTS7 ANKRA2 APOA1 APOC4 ASGR2 ATP5MJ AVEN BAD BEND5 BRCA2 CAND1 CAND2 CAPN10 CCR2 CDKL3 CHD8 CPNE6 CUL9 CYP51A1 DDX43 DKC1 DLK2 DTX2
GGA1 GHR GPATCH3 H2BC5 HNRNPH2 HNRNPL HSD17B12 IFNW1 LSR MYL9 NALF2 NIBAN1 NTRK2 POP4 PPIE PTPN21 SHC1 STAT5B TANK TIMM17B TMEM230 ZC2HC1C
